# Polyp Nonsteroidal Exacerbated N-Erd GSE158277 1

Organism: Homo sapiens
Source: Enrichr library RNAseq Automatic GEO Signatures Human
Set type: genes differentially expressed between conditions of a GEO RNA-seq study

Up-regulated or higher (250):
ZNF773, MAST3, KCNH2, SIAH1, ZNF91, ABCA3, KLHL2, PCGF5, WDR31, TULP4, GOLGA6L9, R3HDM2, TRPV1, LHPP, HAP1, ZNF501, MGAT4A, RCOR3, TEF, ZNF816, ZSCAN16, SLC27A2, PUM2, RABGAP1, ZNF211,
ESCO1, ZNF419, ZBED8L, ARHGAP44, AC004985.12, TTC39B, ZNF626, ARHGAP5, DMRT3, MINDY2, PRSS16, ZNF766, ZNF217, PPP1R3D, ZNF652, FN3K, RRM2B, SIPA1L2, PANK3, CLDN16, TRIM24, PCP4L1, PKN1, SLC25A4, FAM222B,
MT-ND2, PELI3, KLRG2, RAB3IP, DPP10, ZNF333, MT-ND4L, RALGPS1, DOCK3, RORC, NCOA2, ZNF302, LRRN4CL, ATP13A5, ZMYND12, MDM2, VAMP4, ZNF181, WWC3, ARL11, IQANK1, HOXB2, SVIP, ZNF12, C18orf32,
ALDH1A1, PARD3B, HIPK3, SEC14L6, AMIGO1, C17orf107, LMF1, SLC5A1, ZNF879, CRACDL, MBNL2, ARFGEF2, GPBP1L1, MFSD6, ZNF815P, SMIM14, GPR27, ZNF605, ZNF561, GTF2IRD1, SASH1, CPXM2, ACSM3, KCNE1, ZC3H6,
PAIP2B, ZNF433, ALAS1, SOX2, ZNF84, RHOT1, MYRF, CDK19, TMPRSS4, MAML3, ATPAF1, TESMIN, BDNF, ZNF252P, MYH14, GARNL3, KRABD5, MARVELD2, ABO, CLIP1, ZNF431, RHPN1, USP54, FLOT1, CXADR,
ZNF876P, TCEA3, ZFP2, ABLIM2, SOX21, LRIF1, WNK2, ZNF140, PALM, RP4-777O23.3, DLX6, AMMECR1, MT-ATP8, CCSER2, PPP1CB, ZNF136, DBNDD1, ZDHHC21, FOXE1, HID1, SEMA4D, SALL1, NGEF, ATP6V0E2, IL3RA,
RSPH3, ZFP3, ZDHHC8BP, CGNL1, FAM174B, POLR2J3, ADAP1, SMCO4, NAMPT, ZNF415, EDA, H1-0, BLTP3A, ZNF852, ZSCAN18, SLX4IP, CFTR, ASAP3, AKTIP, MYO15B, ACKR2, PEX7, SLC1A1, APCDD1, WEE1,
ZNF334, GATM, MAP3K1, GLS2, ACP3, OXR1, HOOK1, PAFAH2, GNG7, NOXA1, ABLIM1, MIER3, PLCE1, CCL26, CDC42BPG, GOLT1A, FBXO48, DENND1B, MGAT3, FAM220A, CMYA5, GALK1, CNTN3, ADGRL1, BST2,
SMIM13, SGSM1, KCND3, PLD1, ZNF260, NUP210, TSPAN33, SPATA18, EXPH5, PPP1R37, RP11-255H23.2, PDHX, PDIK1L, BMP7, TRAK2, RNF152, LRRN1, RPH3AL, CLCA3P, MAN2A2, SSBP2, C22orf39, NFATC4, DOC2B, ARFGEF3,
NFIC, ZNF610, RENBP, ACBD4, FOXO6, CBFA2T3, TAF7, ARMH1, C2CD4C, ARK2N, PANX2, CDH26, ARAP2, P4HTM, APOOL, SKIL, RNF144B, INSYN1, KLHDC8B, FAM120AOS, IQSEC1, OGFRL1, CBX7, RBP7, FAM135A

Down-regulated or lower (250):
AASS, ABCC4, ABCG2, AC093616.4, AC098614.2, ACOT9, ACSL4, ACTN1, ADAMTS1, ADORA2B, ADSL, AJAP1, AKR1E2, AMIGO2, ANGPTL4, ANXA5, AOX1, AP2B1, APOD, ARHGDIB, ARHGEF1, ASB1, B3GALNT1, BARX2, BCS1L,
BICC1, BLMH, BUB3, C18orf54, C8orf48, CAD, CAPRIN2, CARD10, CAV1, CCBE1, CCDC77, CCNJL, CD1D, CD276, CDC42EP2, CDCA4, CDCA7L, CDH13, CDK2AP1, CENPA, CENPO, CFL2, CKS1B, CLMP, CMBL,
COL12A1, COL4A1, COLGALT1, COTL1, CSF3, CSPG4P11, CTNNAL1, CTPS1, CTSZ, CUX2, CYP27B1, DBF4B, DDX11L2, DEPDC7, DKK1, DOCK11, DOCK4, DPY19L1, DPYSL2, DUSP6, ECI2, EDIL3, EFTUD2, EIF4A1, ENO1,
ERCC1, EREG, ESD, ETS1, ETV1, EVA1A, EWSR1, EXT1, EXTL2, FBLIM1, FBN2, FBXW4P1, FEZ1, FGF5, FIRRM, FLI1, FLRT2, FMNL2, FOSL1, FOXA2, FRMD4A, FSCN1, GALNT6, GAPDH, GEM,
GNG11, GOLIM4, GPR153, GPR161, GPR176, GPR39, GPR63, GPR68, GSTM1, GSTO1, GYPC, HACD1, HACL1, HARS1, HAUS1, HMGB1P5, HMGB3, HPCAL1, HTRA1, HYI, HYLS1, IFT57, IL13RA2, IL31RA, IMPDH1,
IRX5, KCNIP3, KCNJ15, KCNQ5, KCNS1, KCTD12, KLHL4, KYNU, LCP1, LDHAP4, LDHB, LHFPL6, LIX1L, LPXN, LRRC8C, MAPK1IP1L, MCOLN2, MCTP1, METTL3, MGME1, MICAL2, MLKL, MMP1, MMP17, MMP19,
MMP2, MMP3, MPZ, MSN, MTFP1, MTHFD1, NAV1, NDE1, NEK6, NETO2, NKX3-1, NOP58, NRG1, NRP2, NSUN2, NUDT11, NUDT15, NUP35, NUP37, NUP85, NUP93, ODC1, P3H1, PAX3, PCDH7,
PDIA5, PEAR1, PFKFB3, PGM1, PLA2G4A, PLAGL1, PLCD4, PLEK2, POLR1E, POPDC3, PRDM8, PRDX4, PREP, PRKG2, PROCR, PRXL2C, PSMA1, PTGES, PTGS2, PTPRD, PTPRG, PWP1, RAC2, RAN, RARA,
RBFA, RBM14, RBM28, RFTN1, RTTN, S100A2, S100A3, SAAL1, SACS, SAMD4A, SAP30, SERP2, SERPINH1, SH2D5, SHISA2, SLC19A1, SLC20A1, SLC35F3, SLC35G2, SLC6A11, SMTN, SMYD3, SNRPE, SPDEF, SQOR,
SRI, SRSF2, STK10, STX2, SUSD1, TEX10, TM4SF19, TMC7, TMEM156, TMEM237, TMEM97, TRIML2, TSPAN4, TSPAN5, TUBA1C, TUBB, TUBB6, TWIST2, UCK2, VCAN, VCP, VEGFC, WDR72, ZFPM2, ZXDB

Study: GSE158277
